Organism: Rattus norvegicus
Source: Enrichr library DrugMatrix
Set type: genes differentially expressed in rat or human cells and tissues after a compound
Resource: https://ntp.niehs.nih.gov/drugmatrix/

Up-regulated or higher (316):
Acaa1b Acaa2 Acadm Acadvl Acox1 Acp2 Acsl1 Acsm2 Acta2 Adh1c Adora3 Adtrp Agxt2 Akr1b1 Akr7a3 Aldh3a2 Ammecr1l Ankrd13c Anp32e Anxa1 Apoe Araf Arf4 Arhgap27 Atp1b1
Atp1b3 Atp5pb Atp5po Atp6ap2 Atp6v1f Bcas2 Bckdhb Bpnt1 Bri3 Btf3 Bzw1 C1h11orf58 C1qbp C1qc C5h1orf210 Calm2 Calm3 Canx Ccni Cd63 Cd74 Cdc42 Cdc50a Cdhr5 Cdk11bl1
Cdo1 Cdv3l1 Cept1 Ces1c Chmp5 Churc1 Cisd1 Cldn3 Clk4 Clns1a Clpx Cltrn Clu Cnn3 Cox14 Cox7b Cp Cpt1a Crot Crym Cs Cth Cubn Dab2ip Dao
Dcn Ddc Ddx50 Decr1 Dlat Dnajb9 Dusp7 Ehhadh Eif2b4 Emc3 Epcam Ephx1 Ephx2 Eps8 Etnk1 Fads1 Farsb Fbxo9 Fcgrt Fhl1 Fkbp5 Fmc1 Fmo1 Fmo5 Fxyd2
G3bp2 G6pc1 Gadd45gip1 Gclc Gclm Glod5 Glul Glyatl2 Gnpnat1 Golga7 Gpx3 Grpel1 Gsta2 Gstm1 Gsta3 Gstp1 Gstt3 Guk1 Hacl1 Hadh Hadhb Herpud1 Higd2a Hnrnpa1 Hnrnpf Hnrnpk
Hoga1 Hopx Hrg Hspa8 Hspe1 Ibsp Idh3g Idi1 Ifngr1 Immt Inmt Itm2c Itprid2 Ivns1abp Kiaa1191 Klf9 Pnp Kmt2b Lage3 Laptm4b Ldha Ldhal1 LOC494529 LOC685548 LOC690109
Lrp2 Lsm5 Lypla2 Macrod1 Macroh2a1 Maf Mat2b Mccc1 Mdh1 Mdh2 Mfn2 Mgat3 Mgp Mrfap1 Mrpl15 Mrps30 Mrps31 Mrps5 Mrps7 Msl2 Mterf4 Nat8f3 Ndufa5 Ndufb11 Ndufb5
Ndufb8 Nedd4l Nedd8 Nfe2l2 Nlgn2 Nme2 Nnt Npm1 P4hb Pabir1 Pawr Pccb Pck1 Pdia3 Pdk2 Pecr Pex11a Pgam1 Phb2 Plpbp Pnpla2 Pnrc2 Pole4 Polr2g Ppcs
Ppp1cb Ppp1r1a Ppp1r1b Ppp2r1b Prdx1 Prdx2 Prps1 Prss8 Psma6 Psmc1 Psmc5 Psmd6 Pttg1ip Pyroxd2 Rab11b Rack1 Rapgef5 Rbis Rbm39 Rbp1 Rdh16 Rfk RGD1561181 RGD1564906 RGD1565157
Rheb Rhoc Rnaset2 Rnf181 Rpl10a Rpl23 Rpl6 Rps10 Rps17 Rps19 Rps20 Rps3a Rps6 Rps8 Rpsa Rraga Rsl1d1 Sar1b Sc5d Sdcbp Sec11a Sec31a Secisbp2l Selenof Selenow
Sephs2 Shmt2 Slc12a2 Slc22a19 Slc25a10 Slc25a20 Slc25a25 Slc25a30 Slc29a3 Slc38a2 Slc3a1 Slc3a2 Slc4a4 Slc7a7 Smad5 Snrpel1 Snw1 Snx5 Sod1 Spp1 Srsf5 St3gal6 Stard7 Stradb Stt3b
Sub1 Suclg1 Dst Taf11 Tbca Tent2 Thada Thap4 Timm23 Timm8a1 Tmbim6 Tmed10 Tmed2 Tmem252 Tmem256 Tmem39b Tmem50a Tmlhe Tnc Tns1 Tpd52l2 Tpm4 Tpt1 Tuba1b Txn1
Txnip Ube2b Unc50 Uqcrc2 Use1 Usp5 Vdac2 Vdac3 Vmp1 Vnn1 Vps25 Vps29 Wdfy1 Yipf5 Yrdc

Down-regulated or lower (284):
Rab11a, Tmem176a, Mgst1, Bmal1, Haao, Hypk, Lactb2, Gatm, Sult1c2a, Hbs1l, Atp5mc2, Zeb1, Tmem147, LOC302085, Etfb, Trappc1, Stmn1, Mrpl16, Tgoln2, Cycs, Grhpr, Trim35, Gnb1, Rps11, Fbxw11,
Sumo3, Ndrg1, Scnm1, Rhot1, Dcxr, Slc7a12, Trim28, Lyz2, Fbxw5, Dnpep, Sparc, Anpep, Bach1, Atp6v1c1, Dek, Pkig, Id2, Cyp2e1, Tatdn2, Rmnd5a, Tacr1, Cxcl12, Cxxc5, Psma2, Fahd2a,
Prodh2, Slc22a1, Echdc2, Selenop, Abhd17c, Zfp36l1, Serping1, Taldo1, Dpp7, Sostdc1, Ethe1, Tollip, Rps15, Tmem14c, Uqcrh, Ctsh, Erp29, Chmp6, Lrpap1, Aldh6a1, Ezr, Abcb6, Sf3b2, Umod, Clpp,
Dpp4, Tbc1d14, Gnptg, Crtap, Bsg, Tpcn1, Cryab, Clta, Atrnl1, Ehd1, Larp4b, Vps51, Dgkg, Degs1, Rpl12, Rab29, Plekha1, Proc, Pah, Slc22a2, Nrep, Ywhah, Dync1li2, Tomm20, Eef1b2,
Snrpb, Rps7-ps20, Samm50, Ubqln4, Ptprj, PTHR1, Psmd2, Hnmt, Rpl39, Cotl1, Fundc1, Atp6v0e2, Rpl29, Slc22a12, Slc22a18, LOC103690178, Fbp1, Abhd14b, Spats2, Glmp, Aifm1, Acsl4, Marchf6, Igfbp3, Htra1,
Mpp1, Nudt4, Anapc2, Psmb3, Igfbp5, Sptbn1, Mesd, Nop10, Lamtor4, Naxd, Copb2, Hsd11b2, Cnot2, Mif, Ikzf5, Scoc, Uap1l1, Pacc1, Mbd3, Nid2, Cyp4f6, Atp5f1c, Sft2d2, Prxl2b, Tubb4b,
Tmem51, Sdhb, Pitpnb, Cfl1, Acy1, Psmb4, Kank1, Lamp1, Sae1, Bnip3l, Micos10, Rpl35a, Coprs, Plac8, Tmem135, Tsen34, Calml4, Rufy3, Aadat, Upb1, Ssr3, Igsf11, Mrps25, Cryz, Gc,
Ash2l, Tnfsf12, Rhcg, Slc16a1, Eif2s1, Ggh, Acss2, Tff3, Calb1, Cmbl, Alas2, Pbld1, Ahcy, Acyp1, Ybx3, Glb1, Anp32a, Nap1l4, Psph, Ednrb, Fbxl5, Eef2, Ap2m1, Cstb, Cx3cl1,
Lamb1, Amfr, Slc25a3, Plau, Ugp2, Nr2f6, Tm9sf2, Atp5mf, Psmb10, Rnf5, RT1-Da, Chpt1, Igfbp2, Fam120a, Khk, Fam20c, Col6a3, Ndufs6, Ip6k1, Ccng1, Cltc, Zfx, Stmp1, Ldhb, Reps1,
Serf2, Slc6a18, Anapc11, Prkd3, Akr1a1, Smco4, Atp5mc1, Slc19a1, Cuta, Cela1, Prph, Lypla1, Zfp469, Zdhhc1, Fth1, LOC100910973, Cul3, Tgm2, Acat1, Septin2, Eci3, Sorbs1, Cisd3, Psat1, Park7,
Nit1, Ldhd, Espn, Pxmp4, Bex3, Gng13, Retsat, Rufy1, Hao2, Cbs, Fuom, Apoo, Coa5, Mrps28, Rbm8a, Ak3, Tln1, Pts, C18h18orf32, Lamtor1, Spp2, Pgap6, UGT1A6, Defb1, Dram2,
Sfr1, Ybx1, Pth2r, Msrb1, Atp5f1d, Ctdsp1, Tst, Sypl1, Rpl10

Gene list: Nimesulide-162 mg/kg in Corn Oil-Rat-Kidney-1d
